Organism: Homo sapiens
Source: Enrichr library LINCS L1000 Chem Pert
Set type: genes differentially expressed after treatment with a drug or compound
Resource: https://clue.io/

Up-regulated or higher (36):
- A2M (alpha-2-macroglobulin)
- AKR1C1 (aldo-keto reductase family 1 member C1)
- APOC1 (apolipoprotein C1)
- C1orf115 (chromosome 1 open reading frame 115)
- CADM1 (cell adhesion molecule 1)
- CEBPA (CCAAT enhancer binding protein alpha)
- CLEC2B (C-type lectin domain family 2 member B)
- CTSB (cathepsin B)
- DDIT4 (DNA damage inducible transcript 4)
- EI24 (EI24 autophagy associated transmembrane protein)
- EIF5A (eukaryotic translation initiation factor 5A)
- EPS8 (EGFR pathway substrate 8, signaling adaptor)
- FBXO11 (F-box protein 11)
- FST (follistatin)
- GOLGA8A (golgin A8 family member A)
- GOLGA8B (golgin A8 family member B)
- GOLGA8H (golgin A8 family member H)
- GPNMB (glycoprotein nmb)
- HERPUD1 (homocysteine inducible ER protein with ubiquitin like domain 1)
- ITM2A (integral membrane protein 2A)
- KCNJ16 (potassium inwardly rectifying channel subfamily J member 16)
- KCNMA1 (potassium calcium-activated channel subfamily M alpha 1)
- MET (MET proto-oncogene, receptor tyrosine kinase)
- MYO1B (myosin IB)
- NME5 (NME/NM23 family member 5)
- PTN (pleiotrophin)
- RAMP1 (receptor activity modifying protein 1)
- RRAGD (Ras related GTP binding D)
- S100B (S100 calcium binding protein B)
- SERPINB1 (serpin family B member 1)
- SLC25A14 (solute carrier family 25 member 14)
- SPINK2 (serine peptidase inhibitor Kazal type 2)
- TF (transferrin)
- TMEM47 (transmembrane protein 47)
- TPBG (trophoblast glycoprotein)
- UGT2B28 (UDP glucuronosyltransferase family 2 member B28)

Down-regulated or lower (29):
CAPN2 CCL2 CCR2 CREB1 DEFB1 EPB41L3 FADS1 FLRT2 GASK1B GBP1 GOLM1 GUCY1A1 HLA-DQA1 IGHM IL32 IL7R LAMP3 LDLR LRIG1 NFE2L3 PLBD1 PTGER3 RELB RNH1 SH3YL1
SMAD7 SOX9 TNFAIP2 VCAN

Gene set: LJP005 HS578T 3H-SB590885-10
